Gene list: Recognition Mage Ubiquitin Ligases GSE148458 1
Species: Homo sapiens
Database: Enrichr library RNAseq Automatic GEO Signatures Human
Study: GSE148458
Set type: genes differentially expressed between conditions of a GEO RNA-seq study

Up-regulated or higher (250):
AACSP1 ACAA1 ACTBP8 ADA2 ADAMTS9 ADGRG2 AHSA1 AMY2B ANKRD13C-DT ANKRD13D APEH ARAP1 ARHGAP4 ARRB2 ATP5F1D B3GAT3 BTBD19 C3orf18 C3orf62 CAMKK1 CAMKV CAPS CBX8 CCDC63 CCDC92
CCS CDA CDK10 CDK3 CELSR3 CHCHD10 CISD3 CKMT1B CLDN11 CLK3 COL7A1 COMTD1 CRELD1 CRY2 CTAG1A CTAG1B CTD-2369P2.12 CUEDC1 CYP4F29P CYP4F34P CYP4F35P CYP4F60P DALRD3 DAPL1 DCXR
DHRS1 DNALI1 DNM1 DNPH1 EEF1A1P8 EGFL6 EGFL8 EIF3CL EPHB6 EZHIP FAAH FADS3 FAM3B FAM9B FBLL1 FBXL15 FDX2 FDXR FHOD3 FKBP4 GALNT15 GCNA GDPGP1 GMPR2 GNA15
GNG4 GPR12 GPR173 GRIK5 GSDMB H1-0 H2AC19 H2BC5 HCFC1R1 HDAC1 HRK HS3ST1 HSPA1A HSPA1B HSPB1 HYAL1 IFRD2 IMPDH2 IP6K1 IP6K2 ITGA7 KCTD21 KIFC2 KLHDC8B KLHL32
KLK2 KRT8 LIMD2 LLGL2 LRIG1 MAGEA10 METTL26 MMP19 MMP23B MPND MPPED2 MPV17 MRPL38 MRPL52 MRPS25 MT1G MTLN MTMR9LP MTRNR2L4 MTSS2 MUC15 MUS81 MYEOV MYRFL NALF2
NDUFAF3 NELFA NFKBIL1 NHERF1 NIT1 NME3 NME4 NOBOX NPIPB3 NPRL2 NR4A1 NR4A2 NSUN5P2 NTRK3 OR51E2 ORAI3 PABPN1 PAGE1 PAGE4 PARD6A PARP3 PASD1 PAXX PCBD1 PDE1B
PDZK1IP1 PER2 PER3 PGGHG PGM2L1 PHACTR1 PHLDA1 PIN1 PKN3 PLEKHG4 PPDPF PPM1M PRKCB PROC PRR14 PSG6 PSME1 PTOV1 PTPN7 R3HDM2 RAB3D RAD52 RAD9A RBM23 RBM5
RBM6 REP15 RHOXF2B RIN1 RNASEH2C ROGDI RP11-1081M5.3 RP11-159D12.5 RP11-20O24.4 RP11-392E22.9 RP11-429O2.1 RP11-4K3__A.3 RP11-756A22.7 RP11-83M16.3 RP5-1047A19.6 RPL14 RPL23AP45 RPP25L RPS10-NUDT3 RPS19P3 RPS28P7 RPS6KA6 RPUSD3 RSRP1 RTL8C
SACK1H SAMD12 SDR39U1 SDSL SH3GLB2 SHARPIN SIRT6 SIRT7 SLC52A1 SMUG1 SNX15 SNX20 SOHLH2 SPACDR SPINDOC SPR SRGAP3 SSUH2 STAP2 STIP1 SULT1A3 SYP TADA3 TAFAZZIN TBC1D3D
TCIRG1 TEF TESC THTPA TINF2 TMEM219 TMEM234 TMEM42 TMEM74B TP53TG3D TPCN1 TRPT1 VEGFB VGLL4 VILL VIP ZACN ZDHHC3 ZFYVE19 ZNF219 ZNF358 ZNF492 ZNF688 ZNF692 ZNF703

Down-regulated or lower (250):
ABCA13, AC093616.4, ACAT2, ACSL3, ADAM17, ADAMTS3, ADCYAP1, ADGRL2, ADGRL3, ADM2, AFF1, AFG2A, AMOTL2, ANKRD50, ANLN, ANOS1, ARHGAP24, ARSJ, ASNSP1, ASPHD2, ASPM, ASS1, ASXL2, ATAD2, ATAD5,
ATP13A3, BACH1, BAMBI, BCORL1, BMAL1, BMP5, BMPR1B, BUB1, BUB1B, C1QTNF3, C1S, CALD1, CCDC102B, CCN1, CCN2, CCSAP, CDH11, CDH12, CENPE, CENPF, CENPO, CEP350, CER1, CKAP2L, CLDN16,
CLEC1A, CLMP, CLU, COL25A1, COMP, CPED1, CRABP1, CRISPLD1, CTC-295J13.3, CTC-340A15.1, CTTNBP2, CYP51A1, DCAF8L1, DDIT4L, DIAPH3, DLGAP5, DNM3, DTL, EGR1, EMCN, EMP1, ENPP1, EPHA4, EXOSC9, FAS,
FAT1, FAT4, FDFT1, FGF1, FIBIN, FKBP14, FMO3, FRMD6, FSBP, FSTL5, GALNTL5, GARS1, GFAP, GMPS, GNG2, GPNMB, GRIK3, GRM1, GRP, GTF3C4, GUCY1A1, HCRTR2, HDX, HERC5, HLCS,
HMCN1, HMGCLL1, HMGCR, HMGCS1, HNRNPCL4, HPD, HR, HSPA13, HTR2A, IFIT1, IFIT2, IFIT3, IGF2BP3, IL1RAP, INPP4B, INSIG1, ISOC1, ITGB8, ITIH5, KCNC2, KCND2, KIDINS220, KIF11, KLHDC10, KLHL24,
KLHL8, KLRC4-KLRK1, KRT2, LIX1, LOX, LRFN5, LRRC8C, LRRC8D, MAGEA11, MAP3K7CL, MAP9, MASTL, MKX, MME, MMP13, MSMO1, MX2, MYH15, NBAS, NCAPH, NDST3, NGFR, NIN, NOL10, NPY1R,
NT5E, NUTM2D, ODAD2, OLFML1, OPN1SW, P3H2, PAPPA2, PCDHA6, PDE10A, PDE4B, PDGFC, PEDS1-UBE2V1, PEG10, PHTF2, PHYHIPL, PIMREG, PKD2, PLA2G3, PLCE1, PLK4, PLXDC2, PLXNA4, PNMA8A, POC5, POLR2B,
POSTN, PPP4R3C, PSAT1, PSD3, PTCH1, PTGS2, PTN, PTPN13, PTPRK, RAPGEF2, RFPL4A, RGS4, RNASEH1, RP11-453E17.3, RRM2, RXFP1, RXRG, SAMD5, SAMD9, SCARA3, SCN3A, SDC1, SEMA3E, SEPTIN11, SERPINI1,
SHISAL1, SIPA1L2, SLC16A7, SLC26A2, SLC27A6, SLC39A8, SLC6A15, SLCO1C1, SLFN5, SPARCL1, SPOCK1, SPRY1, SPRY2, SQLE, ST7, STAT1, STOM, SVEP1, SYCP2, TBC1D9, TBX18, TEX10, TGFBR1, TIAM1, TIMP3,
TMEFF1, TMEM168, TMEM209, TMX4, TNMD, TOX, TP63, TPRG1, TPST1, TPTE, TPX2, TRIL, TRPC4, TTF1, TYW1, UNC5D, VIT, ZNF107, ZNF146, ZNF543, ZNF648, ZNF714, ZNF724, ZNF730, ZPLD1
